BRD-K37687095_AZD-8330_SKBR3_24_h_10_um
Homo sapiens, Harmonizome dataset LINCS L1000 CMAP Signatures of Differentially Expressed Genes for Small Molecules

Set type: small molecule perturbation
Association: gene-small molecule associations by differential expression of gene following small molecule perturbation
Measurement: gene expression by L1000 assay

Increased expression (27):
1060P11.3, BASP1, CADM1, CCN3, DNAJB2, HOXA5, HSD17B11, HSPB1, IGFBP7, JCHAIN, KRT17, MAMLD1, MCCC1, MVP, NEAT1, PIK3R1, PTCH1, S100A10, SCUBE2, SEMA3C, SERPINI1, SFXN3, SGK1, SKAP2, SLC4A4,
SPAG4, UCP2

Decreased expression (41):
- AKR1B10 (aldo-keto reductase family 1 member B10)
- AKR1C2 (aldo-keto reductase family 1 member C2)
- ARHGAP29 (Rho GTPase activating protein 29)
- C3AR1 (complement C3a receptor 1)
- CA12 (carbonic anhydrase 12)
- CBR3 (carbonyl reductase 3)
- CCND1 (cyclin D1)
- CD24 (CD24 molecule)
- CEACAM5 (CEA cell adhesion molecule 5)
- CEACAM6 (CEA cell adhesion molecule 6)
- CLDN10 (claudin 10)
- CSTA (cystatin A)
- CXCL11 (C-X-C motif chemokine ligand 11)
- DEFB1 (defensin beta 1)
- DLK1 (delta like non-canonical Notch ligand 1)
- DUSP4 (dual specificity phosphatase 4)
- EREG (epiregulin)
- FCGR2B (Fc gamma receptor IIb)
- FZD7 (frizzled class receptor 7)
- GAL (galanin and GMAP prepropeptide)
- GDF15 (growth differentiation factor 15)
- H4C3 (H4 clustered histone 3)
- IER3 (immediate early response 3)
- KCNE4 (potassium voltage-gated channel subfamily E regulatory subunit 4)
- LCN2 (lipocalin 2)
- LPAR1 (lysophosphatidic acid receptor 1)
- LPAR6 (lysophosphatidic acid receptor 6)
- MYLK (myosin light chain kinase)
- NNMT (nicotinamide N-methyltransferase)
- PELI1 (pellino E3 ubiquitin protein ligase 1)
- RAP1GAP (RAP1 GTPase activating protein)
- S100P (S100 calcium binding protein P)
- SCGB1D2 (secretoglobin family 1D member 2)
- SCGB2A2 (secretoglobin family 2A member 2)
- SMAD3 (SMAD family member 3)
- TCF7L2 (transcription factor 7 like 2)
- TNFAIP6 (TNF alpha induced protein 6)
- TSPAN5 (tetraspanin 5)
- TSPAN7 (tetraspanin 7)
- YBX3 (Y-box binding protein 3)
- YKT6 (YKT6 vesicular SNARE protein)
